Gene set: CRCGN009_HEPG2_24H:B08
Species: Homo sapiens
Database: Harmonizome dataset Carcinogenome Chemical Perturbation Carcinogenicity Signatures
Description: aramite 0.0 um perturbation at 24 h in HEPG2 (Carcinogenome)
Set type: small molecule perturbation
Association: gene-small molecule perturbation associations by differential expression of gene following small molecule perturbation
Measurement: gene expression by L1000 assay

Increased expression (26):
LPAR2, CHMP6, AMDHD2, EPHB2, DYNLT3, UBQLN2, PPARG, E2F2, MLLT11, MCM3, CCL2, CORO1A, ANO1, CXCR4, FZD7, PSMB8, RBKS, GPER1, NUCB2, PRR15L, PRKCH, CHN1, RRS1, CCNF, SOCS2,
NUDT9

Decreased expression (21):
HERPUD1, LDHD, CCNB2, ZNF586, NGRN, ITFG1, CSK, DHRS7, DNM1L, ADI1, STUB1, TNFRSF21, TRIB3, PLEKHJ1, IARS2, GNAS, PKIG, CHIC2, TLR4, ATP6V0B, ZMIZ1
